CGP-54626
Homo sapiens, Enrichr library LINCS L1000 Chem Pert Consensus Sigs

Set type: genes differentially expressed after treatment with a drug or compound
Resource: https://maayanlab.cloud/sigcom-lincs/#/Download

Up-regulated or higher (247):
EIF2S3 DEFB1 KLK7 GSTP1 MT1G REL RBM26 CCL17 SMAD1 HMGA1 GRB7 TIAM1 AKAP1 PPIF TMEM123 GTPBP8 IL2RA GLS CNN3 GPNMB SFTPC TGFBR3 TOP2A ALB LY75
JPT1 HAUS2 FABP1 VPREB3 LIG1 MAGEB2 NUP43 GOLM1 ASRGL1 ELK3 ATAD2 SOCS1 PLIN3 ZNF721 QRSL1 ATP5PD AKAP12 GTF2H3 FGFR2 KLK8 IKZF1 CPOX NTRK2 NCAPD2 STAG3
ALDOB MS4A1 DNAJC6 MAD2L1 SRSF11 LMNB1 NARS2 FGFR1 LSM12 IGLL1 E2F2 MSLN NEIL1 ALDH1A3 HHEX OAT BAZ1A PCK2 ARNT2 TYMS IPO13 EFHD1 SMCO4 RAB11FIP2 POU2AF1
TK1 DNAJA3 PDE1A KPNB1 COX7A1 ELF3 GPRC5A CHP1 NUP85 NFIC OLFM4 PLXNB1 TM4SF4 TJP3 ITGAV SAV1 KLK10 CLEC11A MAGEA1 RASSF2 CAV2 ZNF160 SFTPB RFC3 MRPL19
SMC1A MAGEA12 SHC1 GSTM3 TMEM63A APOD CLDND1 PRDX1 PSD3 CD40 MTUS1 ALCAM AKR7A3 WSB1 PRSS12 CLNS1A MAPK1IP1L APOA1 PILRB IGFBP5 NQO1 CD19 PPFIBP2 ARPP19 PEG10
SWAP70 PRDX3 CYP1B1 HSD11B2 KRT7 RFWD3 CAPN2 NT5E PRSS21 FBXO21 MAGEA3 IGFBP2 PLAU ELOVL5 KLHL9 SMURF2 PIP EGF ATP6V1A CFI PTGES LRRC40 PCLAF MME GSDMB
MEIS2 CHN2 DDX10 B2M PRR11 CASP2 GAB2 HSPA8 LCN2 ZKSCAN1 GDF15 FAM120A MYRF TCL1B PHF20 SPOP PAX5 SERPINA6 CXCL1 CCL2 ADIRF SERPINB9 RABGGTB MGA DUOX2
CCND2 MT1E NDC1 CDC20 TERF2 AHCYL1 CIAO3 DPEP1 F13A1 CRK SERPINA5 CLMN F2R ITIH3 ESPL1 WEE1 ERGIC2 DIP2A RACGAP1 MAGEA6 TCL1A CDK14 POLR2K SRSF1 SIGLEC15
ADAM19 GNG12 MPHOSPH8 CCR7 STAT3 CYTL1 RAPGEF5 SP3 HOXC6 GREM1 CYBC1 CCNA2 HIP1R FBXW12 IARS2 FPGS PAQR4 SPINK1 PDGFRA PRKAR1A CST6 CENPU LSM5 PLAAT3 CPS1
ASS1 QDPR OXA1L PEBP1 ANPEP RGL1 CTBP2 CAV1 MX1 SLC17A9 IFITM3 MKI67 ENPP2 SORD HOXB2 MYB HNRNPL SMARCC1 G3BP1 RBM3 ITPR1 MUC4

Down-regulated or lower (245):
CAPN6, FXYD6, TNS3, UGDH, MMP7, ACTG2, OLFML2A, IGFBP6, IRAK1, CXCL14, KIFAP3, PLXNC1, HSPB8, KLF10, MLLT3, CHMP2A, STON1, TTN, DNAJB9, CTSZ, NPTX2, NDEL1, PLSCR3, DACH1, STUB1,
CD163, BEX3, SAMM50, OBSL1, PLK2, HMOX1, ABCG2, PSMD2, CUTA, PAN2, TPSB2, ADAMTSL3, MPPED2, THBD, CLCN4, CSRP2, TAGLN, HEY1, TPBG, DCX, AMACR, YPEL5, NLGN4X, SORBS1, ASPN,
CD36, F8, FCER1A, HSPA1A, SIK1, MS4A6A, RNF167, EIF3G, ALDH3A1, SYNM, TRIM29, ZFP36, ATP2A2, OLFML3, TRIM36, TADA3, TGM2, RABAC1, ABCG1, RBM34, CSF1, GPM6B, FABP7, COPS7A, GRIA2,
SPOCK2, IDO1, CCL5, TYROBP, THBS4, PPP1R11, PODXL, MATN2, SPART, CEBPB, VLDLR, RPS5, NR4A1, CD14, RPS4Y1, SV2C, PPBP, KLF4, SCD5, FIS1, SLCO4A1, NELL2, PAM, HBEGF, ACKR1,
TARP, PLAT, TMEM45A, ANGPT1, APBB2, SOX11, SNAI2, TASP1, LMNA, ACTA1, TRPC1, NRCAM, IMPA2, VWF, TCTA, SCO2, CADM1, C1QA, CP, GBP2, CCNA1, RRBP1, ADGRG2, DNAJB6, PXMP2,
PGM3, TUBB2B, TFF3, SUB1, MGLL, TUBB2A, ANOS1, FOSL2, PECR, ZIC1, DES, MS4A4A, DNAJB1, PTHLH, CYP2J2, EIF4E2, KDM3A, TMEM47, UAP1, TSPAN13, GNAI1, NR1H2, PPM1H, TFPT, CPA3,
KLF5, TNNT1, MTCH1, CHMP3, MFGE8, LRRC17, CYB5R1, AQP3, TMEM158, KDM5D, GPX3, S100P, AGR2, MB, HPGD, SLC7A5, SESN1, PHLDA1, TTC28, CHI3L1, TNFAIP6, PROM1, POSTN, AK1, CUX2,
AHNAK2, REEP1, LXN, FHL1, ATG101, CSRP1, CREB1, CHMP4A, PKP1, KRT14, PTN, PLPP1, ABHD4, RBKS, WIPI1, RYR3, MKKS, ATP1A2, FBN2, AREG, SFN, NEFM, SNCA, USP7, EIF1AY,
ZNF586, PNKP, PPP1R15A, ENPP1, ELF5, C1QB, SLC26A2, IFRD1, IRF1, DNAJC12, HPGDS, DYNLRB1, CST3, ACTC1, SLC24A3, PNMA2, FBXO11, S100A10, TPSAB1, JMJD6, OAS1, KRT5, SLC38A1, ALOX5AP, TSPAN4,
PYCARD, EDNRB, TNNC1, DPM3, RGS2, IFRD2, GRN, PDLIM3, TIMP4, TIMM22, PDLIM1, DDIT4, VSIG4, LTBP1, PDGFD, FOSB, MEIS1, EFNB2, TCEAL2, ABHD6
